# Tumor Following Angiopellosis Extravasation GSE132082 1

Organism: Homo sapiens
Source: Enrichr library RNAseq Automatic GEO Signatures Human
Set type: genes differentially expressed between conditions of a GEO RNA-seq study

Up-regulated or higher (250):
CD93, TUBA3D, EEF1A1P38, SLC25A3P1, PLEKHG4B, RPS2P24, RP5-1056L3.3, KRTAP3-1, PCNA, KCNJ2, MYOF, H3P44, SPATA4, EPHB1, AC007969.5, HSPA1A, PDP1, BRD2, SLAMF7, DRAP1, PLCG2, KCNJ3, CTD-2036J7.1, EFCAB12, RGS3,
CCN3, DRC5, RP11-12A20.7, GRIA3, RP11-325O24.5, JUN, TUBBP1, H3C10, ABL2, UPP1, LYPD1, HSPA1L, ZNG1C, RD3, GINS2, YES1P1, ZNG1E, SLC6A17, ACTBP11, NAV3, CTD-2132N18.3, AC004019.10, TLK1P1, UBE2D3P1, FAM110D,
GPR176, H2AC19, DDAH1, CITED2, RP11-85G20.1, SRSF3, DLC1, GTF2IP6, CRPPA, CACNG3, PRRG3, CLIC6, ANKLE1, NPM1P40, MAP3K7CL, PTBP2, CCN5, THBS1, ZDHHC6, FBXL5, CEP15, RHOB, TRIML2, DLX5, EEF1A1P22,
PTMA, LPXN, RUNX1, SPATA2P1, ALG13, EGR1, THAP12P9, ANKRD1, RGS2, RPS6KA6, TUBB3, PAX5, PIGA, CTC-281F24.3, EIF3LP2, AC079753.4, SYNPO2L, SSUH2, UBA52P5, PLXNA4, IGHVII-30-43, TRIM71, ITGBL1, KLK6, MMP1,
ATF7IP2, MPEG1, RPL29P30, RBM3, FABP5P7, ACTG2, RP11-97C18.1, ANXA1, GJB3, CD300E, HSPA1B, RASAL2, NME2P1, XDH, ARID3B, LRRK1, CLDN19, LST1, RPL7P18, SH2D1B, PRSS23, KCNK10, MAGOHB, NR2E1, LY6K,
FABP5, ZC3H12A, TMPRSS13, H3C8, MED10, TUBA4A, ACTG1P21, PPIF, CCN1, TUBB6, CARNS1, APBA1, NOL12, PPP3R2, PCDHGB4, TNFRSF12A, RP11-296A18.5, ANAPC15, RIMBP3C, NMNAT2, TAC4, SYTL2, ANXA5, ALG14, DKK1,
EGR3, ARC, SLC7A7, CTD-2313D3.1, TOMM34, OXSR1, PPP1R15A, DNAJB4, TXN, KMO, CLCF1, LMNA, RPL21P127, APOA2, DNAJB1, SFN, BZW1, SBK1, MTRNR2L3, KLF6, TUBA3C, FGF23, SHANK1, TUBB2A, NPM1P24,
ADCYAP1R1, ADGRF1, HSP90AA1, MRPL54, ERICH3, ADM, UBE2D2, GPM6A, TREML2, EXOC3L4, LETM2, TNIP3, SPANXB1, PRKCB, ZFAND2A, PTHLH, CAVIN3, GGT4P, RP11-217O12.1, SIK1, RPS14P8, PTPRR, ZSCAN31, SRGAP1, ACTG1P9,
MAS1, CCT6A2P, MYL12B, RAB12, CUL4AP1, GADD45B, TM4SF19-DYNLT2B, CELF3, EZR, ETS1, ZNF561, EHD1, YOD1, PNLDC1, S100A10, ACTG1, FAM180B, KRT15, SCG5, DSCAM, PHLDA2, FOS, CTC-398G3.1, RUMY3, B3GALT5,
RP11-621H8.2, KRT14, H3-3B, FOSL1, TM4SF1, PDGFA, ZFP36, NGFR, ARL14, RCBTB2, CDKN2AIP, ANXA2, CELF2, CCNA1, TUBB8P1, POLE4, HDAC9, CYCTP, GBP1P1, PTTG1IP, KIF9, SEPTIN4, COL6A3, LASP1NB, SGMS2

Down-regulated or lower (250):
ST6GALNAC3, RETSAT, FCGR2A, MAN2B1, CBS, CUL7, PLXNB3, ZNF691, CDC42EP3, OR51B8P, SNX1, RAB26, PRPF40B, S100B, RIPK4, SMARCA1, C1S, OAS1, PLP1, SDC2, MARCKSL1, CXADR, STRA6, TNS2, LAMA4,
LRRK2, UCN2, ITGA5, TANC1, LAMA5, AKR1C2, SALL2, TRIP10, ERBB3, CTSF, PBXIP1, PARP9, TRIM2, EGFEM1P, CIMAP1C, MYH10, ACSL3, PDE3A, TFAP2B, PRELID3B, PCSK1, CALCOCO1, OR5J2, CHRDL1, PJA2,
GALNT11, RAMP1, ITGB3, SH2B3, UBD, SNTB1, MAN2C1, PREPL, EXTL1, BDKRB2, SHISA2, BTN3A3, CNOT6LP1, CYBRD1, PCYOX1, VDAC1P10, CDH10, COL9A3, ENPP2, C1R, KIAA0319L, ACSS2, SYTL5, TEX13D, NEFM,
LPAR1, PTK2, TMEM38A, OR1F1, ACY3, CMKLR1, TGFA, PFKM, FBXO27, ARNT, NKD2, CALCOCO2, RBL2, SERPINA3, B4GAT1, POMGNT1, ANKH, OLFML2B, SORCS1, LAMB1, TRIM62, GYS1, CRELD1, P4HA3, NREP,
GTPBP2, FAM86DP, PLEKHA4, MINDY1, CPE, SLC9A7, GPD1L, RAB3GAP2, SLC35E2B, LARS1, DYNLT3, FAM20A, COLGALT2, ORAI3, USP28, LRIG3, CSGALNACT1, FKBP14, LRP1, CLIP3, PSAT1, TMEM179B, FZD1, PARP3, ID1,
NBEA, IARS1, EPHA3, PASD1, WWTR1, DIPK1A, ABCB6, BBS2, SPTSSB, TSPAN31, NARS1, NBR1, UBA7, DBP, CHRNA6, HAPLN1, CNP, AARS2, XRCC1, TNFRSF19, SLC40A1, MED12, AGPS, RDH11, TEX15,
SLC27A1, IRF9, CAMTA2, CSPG4P5, PAM, SORD, AC009502.1, SNAI2, CADM1, BTBD8, IL1A, RHOT1, PGGHG, GPX8, SECTM1, B3GNT7, MINPP1, PRKAR1A, RP11-109L13.1, AARS1, ZNF692, STAT2, ISYNA1, HMGCR, SUSD5,
GPR162, SCAMP1, SLC6A9, PPP6R2, CEMIP, RHPN1, PAPSS2, NACAD, DGAT2, CCNB3, MRGPRX3, FAM114A1, ZP4, NIPAL3, SH3PXD2B, GBP2, MARS1, AP1G2, DOC2GP, INPP5F, ST8SIA5, FCRLA, ANKRD34A, SLC6A15, CEP70,
COL16A1, WDR19, LSAMP, PTPRU, ART3, EBI3, UBE2F, GRAMD1B, VAT1L, TRIM51, PXK, CPSF1P1, KCND2, AHCYL2, LRATD2, LAMB2, LAMC1, PTP4A1, PGCKA1, C6, PRAME, COL9A2, C3, AGPAT1, ATP6V0A4,
ITGA1, MX1, LGALS3BP, YPEL3, HMCN1, RASL12, DHRS3, HDAC6, ARNT2, EDNRB, INTS8, SHFL, PFKFB3, TF, SREBF1, EHMT2, TBC1D14, CD55, MBTPS1, AMACR, TESC, DNAJC12, RP11-726G1.1, SLC9D1, LOXL4

Study: GSE132082
